Gene set: tcf12 20154672 cd4pos cd8pos thymocytes thymus lof mouse gpl6246 gse19923
Species: Mus musculus
Database: Enrichr library TF-LOF Expression from GEO
Study: GSE19923
Set type: genes differentially expressed after knockdown, knockout, mutation or overexpression of the named gene
Resource: http://www.ncbi.nlm.nih.gov/geo/

Up-regulated or higher (168):
Aarsd1, Abhd11, Adam11, Adam5, Antkmt, Ap1m1, Arxes2, Asb5, B3gnt5, Bag2, Bbs5, Cbx3, Cdkn2c, Cenps, Cfap300, Cldn34c1, Clhc1, Cmpk1, Cops9, Cox17, Cox20, Cox8a, Cstb, Cstdc2, Dars2,
Ddah2, Dhdds, Dsg1b, Dynlt2a2, E2f1, E2f3, E330027M22Rik, Eif3f, Eme1, Fli1, Flot2, Gab1, Gapdh, Gatd1, Gins1, Gm3685, Gm5779, Gm6462, Golim4, Gphr, Gstp1, Gstt2, H2ax, H2bc14, H2bc18,
H3f5, Haus5, Higd2a, Hmcn1, Hmgb1, Hmgcs2, Hmgxb4, Iars1, Ifit2, Ift22, Ift27, Incenp, Itprid1, Kif11, Kifap3, Klhl6, Klk1b1, Klk1b22, Klk1b27, Lage3, Laptm4b, Lekr1, Lpxn, Lrrc23, Ly6c2,
Map1a, Marcks, Mcrs1, Med22, Mid1, Mims1, Mir124a-3, Mir130a, Mlec, Mgat2, Mrps11, Mrps16, Msrb1, Naa38, Nfe2l2, Nicn1, Nmral1, Noc2l, Noc4l, Nrm, Nt5c2, Or10ab4, Or14j6, Or51q1, Or5d46,
Or8k18, Or8k23, Pbk, Pde3b, Pdlim1, Phf11d, Plp2, Polr2h, Ppp2r5d, Ppp4c, Prag1, Prr23a1, Psme3, Psph, Pycr3, Rasgrf1, Rbbp7, Rfc5, Rheb, Ripk3, Rpl12, Rpl15, Rpl17, Rpl18, Rpl19,
Rpl21, Rpl29, Rpl31, Rpl32l, Rpl9, Rplp1, Rps18, Rps2, Rps9, Rrp1b, Scml2, Serpina3a, Serpini1, Skint4, Slc37a4, Snora41, Snord14e, Snu13, Srp9, Srsy, Stambp, Stard4, Strip2, Syngap1, Tars2,
Tcea1, Tfdp1, Timeless, Tma16, Tmem107, Tor2a, Tpd52l2, Tpmt, Trdn, Ube2l3, Ubiad1, Uqcr10, Vmn1r220, Vmn1r235, Xlr, Xrcc2, Zgrf1, Zmynd19

Down-regulated or lower (205):
Fam161b, Idh2, Saxo5, Vav2, Cplane2, Tspan18, Pfkfb3, Ppt2, Mbnl2, Lrig1, Cbfa2t3, Ankrd11, Mab21l2, Kdm4b, C1qtnf9, Or8c16, Cep120, Slc25a42, Elobl, Nebl, Gbp8, Stambpl1, Zfp420, Gse1, Szt2,
Rec8, Tdrp, Mllt10, Nck2, Fbxw10, Dgkg, Samd3, Mef2a, Vps37b, Gata5, Cysltr1, Fnbp1, Fem1a, Bcat2, Pomc, 9130230L23Rik, Prex1, Ppp1r13b, Wdfy2, Itk, Tecpr1, Atp1b1, Mtss1, Anxa11, Fmnl2,
4930426L09Rik, Fbxl9, Itpr1, Mbnl1, Egfl8, Slc25a37, Ip6k2, Pik3r5, Adamts3, Kdm3b, Ago1, Lca5, Tmem184b, Plxnd1, Kbtbd11, Mvb12b, Tns1, Lrp2bp, Gbp11, Psap, Ccser2, Aftph, Pias3, Lekr1, H2-K2,
Gbp4, Vars2, Evi5l, Tnip1, Klf13, Llgl2, Henmt1, Ppm1h, BC051665, Uck2, Satb1, BC100451, Itga6, Vamp1, Gfi1, Smim5, Il21r, Ranbp10, Hsd11b1, Mrtfb, St6galnac3, Map3k8, 4931406H21Rik, Slco1a4, Slc43a2,
Whrn, Zxda, Spats2l, Slc9a5, Ttpal, Ldlrad3, Parp3, Dido1, Pla2g6, Myo10, Rreb1, Phxr1, BC049635, Usp7, Firre, Trav16d-dv11, Kdm4c, Lnpep, Fkbp1a, Spg11, Lrrc1, Insr, Vmn1r192, Mmp1b, Ahdc1,
Plxdc1, Il17re, Gtf2ird1, Smarca4, Ikzf3, Colec11, Mapk8ip3, Brd10, Dnajc3, BC024978, Chd8, Me1, Dnajc6, Gm8221, Ntrk3, Mrgprf, Prrc2c, Myzap, Taf4, Sbf1, Dop1b, Wdr81, Zfp777, Zbtb44, Igk-V28,
Pdpk1, Dock2, Ak3, Tbc1d2b, Mad1l1, Gucy1a1, 4933431E20Rik, Map4, Grk2, Nim1k, Phxr2, Usp54, Scn4b, Lcp2, Ppp1r9b, Rgs14, Ttc17, Cdk17, Zfp36, Dnajb7, Supt5, Arhgap31, Gm10759, Epg5, Fcer2a,
Helz, Ncoa6, Tab2, Tbc1d8, Mir106a, Arhgap26, Nsd3, Pvr, Rassf8, Hs6st1, Rnf24, Ppfibp2, Ntn1, Phospho1, Syt15, Exoc2, Arfgap1, Sema7a, Lingo4, Trim24, Rab5a, Aqp11, C030017K20Rik, Prodh, Lrrc24,
Uspl1, Dgkd, Trav3-3, Tom1l2, Tnrc6b
